Organism: Homo sapiens
Source: Harmonizome dataset Carcinogenome Chemical Perturbation Carcinogenicity Signatures
Set type: small molecule perturbation
Association: gene-small molecule perturbation associations by differential expression of gene following small molecule perturbation
Measurement: gene expression by L1000 assay

Increased expression (31):
- P4HTM (prolyl 4-hydroxylase, transmembrane)
- RRAGA (Ras related GTP binding A)
- CCDC85B (coiled-coil domain containing 85B)
- CISD1 (CDGSH iron sulfur domain 1)
- NOTCH1 (notch receptor 1)
- UBQLN2 (ubiquilin 2)
- NOSIP (nitric oxide synthase interacting protein)
- ABCC5 (ATP binding cassette subfamily C member 5)
- LCN2 (lipocalin 2)
- DYNLT3 (dynein light chain Tctex-type 3)
- CYCS (cytochrome c, somatic)
- CIAO3 (cytosolic iron-sulfur assembly component 3)
- ADAT1 (adenosine deaminase tRNA specific 1)
- RPP38 (ribonuclease P/MRP subunit p38)
- CBR3 (carbonyl reductase 3)
- CXCL2 (C-X-C motif chemokine ligand 2)
- CCNH (cyclin H)
- HOXA10 (homeobox A10)
- TBP (TATA-box binding protein)
- CCL2 (C-C motif chemokine ligand 2)
- KCNK1 (potassium two pore domain channel subfamily K member 1)
- EVL (Enah/Vasp-like)
- GFOD1 (Gfo/Idh/MocA-like oxidoreductase domain containing 1)
- MMP1 (matrix metallopeptidase 1)
- PEX11A (peroxisomal biogenesis factor 11 alpha)
- CTSL (cathepsin L)
- SFTPB (surfactant protein B)
- VGLL4 (vestigial like family member 4)
- DDX42 (DEAD-box helicase 42)
- MUC4 (mucin 4, cell surface associated)
- ABHD3 (abhydrolase domain containing 3, phospholipase)

Decreased expression (21):
SLC7A5, ZNF586, IARS2, CCNB2, VDAC1, PLK1, LDHD, ANKRD10, MAP7, PPP2R5E, PSME2, TCTN1, CCNB1, NRIP1, LOC124907782, NGRN, ZNF134, GDPD5, TNNT1, ZNF211, MTA1

Gene list: CRCGN013_HEPG2_24H:I01
aroclor 1260 38.4 um perturbation at 24 h in HEPG2 (Carcinogenome)
